Id4-Egfp Undifferentiated Spermatogonia Subpopulations GSE83311 2
Mus musculus, Enrichr library RNAseq Automatic GEO Signatures Mouse

Study: GSE83311
Set type: genes differentially expressed between conditions of a GEO RNA-seq study

Up-regulated or higher (250):
1700020N01Rik, 1700084M14Rik, Acss1, Actn2, Adam33, Adgrl2, Aim2, Akr1b8, Ankrd13d, Ankrd44, Ap1m2, Arhgap26, Arhgap31, Arhgap9, Arrdc3, Asb7, Atad2, Atp6v1b2, B4gat1, BC048546, Bcl6b, Bmal1, Bod1l, Btc, Btnl12,
Cbln2, Ccdc3, Ccsap, Cd109, Cd93, Cdc25b, Cdc42ep3, Cdkn1c, Chn2, Cited2, Clip4, Cnn2, Cnr1, Coch, Col18a1, Cpq, Cryz, Cwc22, Defb20, Defb41, Dennd1c, Dgkk, Dnah7c, Dnajc10, Dpysl2,
Dusp6, Dync1i1, Ecm1, Efhc1, Egr2, Ell3, En1, Eomes, Epg5, Esrp1, Etv5, Fam13c, Fam149a, Fam3d, Fancb, Fbxo6, Fer1l6, Fgd1, Fgd5, Fgf12, Fgf9, Fgl1, Fign, Fmn2, Foxc2,
Foxl1, Fryl, Fst, Fstl1, Fyn, Gbp3, Gfpt2, Gfra1, Ggt5, Gjb2, Glb1l3, Gm10477, Gm14412, Gm15093, Gm8011, Gnas, Gpsm3, Gramd1a, H2-T22, Hbegf, Hdc, Hectd1, Helz, Heph, Hs3st3b1,
Ica1, Id4, Ifnar2, Insr, Ints6l, Iqcg, Irf6, Jdp2, Kcnc2, Kirrel2, Klf6, Kyat3, Ldlrad4, Lhx1, Lhx2, Lins1, Lonp2, Lpar3, Lpcat1, Lrp1, Lrriq4, Macroh2a2, Map7d3, Mapk11, Mcam,
Meak7, Med14, Mid1ip1, Mindy1, Mme, Mmp14, Mmp9, Mpzl2, Mrc1, Mtus1, Myo18b, Nanos2, Nap1l2, Nckap1, Neb, Nefm, Nexn, Nherf1, Nid1, Nipal1, Nlrp2, Nlrp4f, Tec, Nrdc, Ocln,
Odc1, Optn, Or2y7, Parp8, Parva, Pcbp3, Pcbp4, Pcdhga8, Pced1b, Pcp4l1, Pde1c, Pde4b, Peli2, Phf3, Phyh, Pik3ca, Pip4k2a, Pitpnc1, Plb1, Plk3, Plvap, Plxdc2, Polr3gl, Ppfibp2, Prickle1,
Prmt2, Ptpn13, Ptpn9, Pygl, Rab4a, Rbmyf5, Ret, Rhof, Rnf122, RP23-35L23.3, Rspo2, Scmh1, Sdcbp2, Sephs1, Septin11, Sirpa, Slc38a1, Slc38a4, Slc40a1, Slc66a2, Slco4c1, Smoc2, Snap25, Snx15, Sox18,
Sphk1, Spry1, Spry4, Sptbn2, Sspn, St8sia1, Sult5a1, Sult6b2, Syn1, T, Tcl1, Tcp11x2, Tgif1, Thnsl2, Tmc5, Tmc8, Tmem100, Tmem132e, Tmem154, Tmem176b, Tnfrsf26, Tnfsf4, Tob1, Tor3a, Tox3,
Tpm1, Trf, Trib1, Tspan8, Ttn, Tuba1a, Tubg2, Tut7, Unc45b, Usp11, Usp15, Usp3, Usp4, Virma, Vsx1, Vwc2l, Wdfy3, Wif1, Zfp365, Zfp37, Zfp449, Zfp59, Zfp7, Zhx1, Zscan5b

Down-regulated or lower (250):
Mblac2, Tmed5, Zc3h12a, Lrrc17, Phlda3, Rps27l, F3, Prps2, Iqsec1, Kcnip3, Ginm1, Tfr2, Ccdc62, Parvb, AU022252, Dmrtb1, Gnat1, Gm7882, Sec61b, Asb9, Slc29a1, Apoc4, Loxl2, Rtn2, Tcp11l1,
Pigl, Kctd15, Scn5a, Plekha3, Ovol1, Ctdspl, Trim43b, Tmt1a3, Bnip3, Nol4l, Elovl2, Map4, Neu3, Gpalpp1, Arhgdig, Dnajb14, Acyp1, Tmem278, C1d, Fgf13, H2bw2, Synb, Alox8, Tpbgl, Alpk2,
Lhfpl4, Lxn, Tmem243, Tvp23b, Trpm2, 3110009E18Rik, Lacc1, Stra8, Hook2, Lonrf3, Tmem80, Nobox, Macir, Cplane2, Sack1a, Cd200l1, Myom2, Gli2, Gcn1, Sympk, Sec11c, Unc13d, Spag4, Nppc, Mrpl13,
Chrna1, Ppp1r14b, St8sia5, Itgb1bp1, Snca, Zan, Cxcr2, Ly6k, Selplg, Zbtb8os, Trpt1, Tlcd1, Anxa4, Rep15, Sack1c, Fam193a, Jph1, Tet3, Lepr, Cpne5, Dusp2, Ophn1, Ndrg4, Gchfr, Dennd5b,
Uqcc5, Klrg2, Qsox1, Pabpc4, Dusp12, Cited1, Pnma8c, Dpysl3, Figla, Sec24a, Coa4, P3h3, S100a3, H2-T7, Gmeb1, Liph, Tulp3, Irak1, Bcl7c, Vezf1, Pramel4, Cd63, Eapp, Pcsk4, Tars3,
Galnt12, Sfxn4, Mtg2, Tbx1, Furin, Gm9797, Rab34, Rpe, BC028528, Dlk1, Zbtb45, Eef1akmt3, Myo1c, H2bc11, Met, Gnai1, Ppip5k1, Nek7, Iqgap3, Mdm4-ps, Zfp626, Luc7l2, Sag, Pdxk, Cflar,
Crabp1, Igfbp2, Lhx8, Ccne2, Mzt1, Kit, Ccng1, Stab1, Arpc1b, Arhgef40, Dhdh, Garnl3, Prkn, Adora2b, Pcsk2, Phkg1, Rbm11, Arhgap39, Apln, Copz2, Gal, Lztr1, Slc30a4, Rhox10, Tmem143,
Scyl3, Tle7, Ctf2, Vegfb, Mpv17l, Nmnat1, Rnf207, Dmrtc1b, Rnd2, Gm20768, Decr2, Fam199x, Sod2, Cdk6, Noa1, Pcsk1n, Fam236f, H3f4, Aktip, Rmi2, Atrip, Svbp, Panx1, Nanog, Serpine2,
Insyn2a, Elf5, 2310030G06Rik, Madd, Rab39a, GM20678, H2-T13, Slc13a4, P2rx4, Tc2n, Crip2, Rbp1, Ehbp1l1, Atg2a, Ppp1r16b, Mtfmt, Lmo1, Slc46a1, Ykt6, Atp6v0e2, Slc25a23, Xaf1, Pbld2, Odad4, Lrrn4cl,
H2-T23, Gm28042, Krt7, Trnp1, Aqp11, Gfer, Hacd1, Gm13233, Pld1, Baz1a, Tcea3, Ripply3, Samd15, Rasd2, C730034F03Rik, Sohlh1, Ptger3, Tctn1, Gm29666, Comt, Gm15950, Mpp3, Ninj1, Tmem69, Mobp
